Screen: Cell-essential genes in MDA-MB-415
Species: Homo sapiens
Database: BioGRID ORCS
Description: To identify gene hits at an FDR < 0.05, ORCS estimated FDRs for the CERES Avana dataset using customized gold-standard positive and negative sets of genes. The custom positive set included genes essential in at least 90% of cell lines in both the CERES Avana dataset (PMID:29083409) and the 10 lines included in Bertomeu et al. (PMID:29038160). The custom negative set included genes essential in zero cell lines from one of the two datasets and in <=10% of the other dataset.
Cells: MDA-MB-415 (Breast Cancer Cell Line)
Setup: Timecourse, 21 Days
Phenotype: cell proliferation
Library: Avana (CRISPRn, knockout, Cas9)
Format: Pool, negative selection
Genes scored: 17670
Analysis: CERES
Hit criterion: Score.2 (FDR) < 0.05
Study: Meyers RM (2017), PMID 29083409

Hits (1768):
RAN, PSMA6, KIF11, SARS1, VPS25, PSMD14, SNRNP200, YRDC, PSMD7, ETF1, SMU1, PSMB3, CHAF1B, PRELID1, EEF2, SNRPD1, PCNA, POLR2L, PSMD6, CDC45, EIF2S1, CHEK1, PAFAH1B1, PSMA3, SNRPF,
HNRNPK, ANKLE2, PSMA1, NEDD1, SNRPB, TBC1D3C, RPL37, COPG1, RRM2, CHMP6, POLR2E, KPNB1, CENATAC, CDK1, CDC27, TOP2A, RPL23, POLD3, POLR2A, PSMA5, CDC123, RPL12, DNAJC17, CDC16, SF3A1,
COPB1, MASTL, DONSON, RRM1, SNRPA1, SPC24, RPS20, USP5, ATP1A1, WDR82, DUT, RUVBL1, ESPL1, XAB2, TXNL4A, TUBB, GSPT1, BRF2, SF3B5, RNGTT, PSMA7, PHF5A, PRPF19, POLR3A, ATP6V0C,
GINS2, SRSF2, SF3B4, PSMC5, GTF3A, PRPF8, NCAPG, DBR1, YARS2, MED30, PSMA2, CCT3, LONP1, SRSF7, ANAPC11, ANAPC2, SMC2, SUPT6H, RPL4, LRR1, ZNF830, DTYMK, CDCA8, LUC7L3, RPA1,
NFS1, RACK1, CDK4, PUF60, SF1, COPB2, COPA, PCF11, ARCN1, VCP, NSF, POLR2I, RPAIN, SDE2, CDC5L, PLK1, WDR43, DNAJC9, RFC3, EIF4A3, HNRNPC, SFPQ, PRIM1, HSPA9, YJU2,
SNAPC1, SBDS, RPS29, PSMD3, SNAPC5, INTS11, POLR2J, PRPF31, KARS1, SAP30BP, RNPC3, PSMB4, CDC20, HSPE1, RPL27, SNRPE, HSPA5, POLE, SRSF3, LSM2, YPEL5, GEMIN5, PMPCA, DHX15, CHAF1A,
U2AF2, ELOB, MRPL33, TUBGCP2, MCM7, RPL11, CNIH4, GTF2B, CLTC, PSMB6, XPO1, UBL5, RPS13, RBM25, TBC1D3H, SS18L2, RPLP0, SF3B3, MED11, POLR2B, TRRAP, ST20-MTHFS, PRPF6, DYNLRB1, DDB1,
SF3B1, UXS1, SNRPD2, PTPN23, CCND1, MMS22L, BUB3, U2AF1, EIF3G, SF3A2, CDC23, PHB1, CDC6, HAUS1, TPX2, RPS11, ALG11, CCNA2, ANAPC4, MYC, CWC22, MCM2, POLR2D, GBF1, GRPEL1,
BUD31, POLR2C, EIF3CL, FAU, SNRPG, PFDN2, RPL9, TRNT1, RPS6, CCT4, SNU13, SNW1, MTOR, WEE1, RBM39, VHL, THOC7, SBNO1, TARS1, MCM5, SDHB, WBP11, TRAPPC8, INTS9, SON,
CIAO3, MTBP, RPL7A, EIF2B3, RPL18, HMGCS1, DHX8, SNAPC2, RBM22, EIF3E, RPL35, MCM4, MARS2, SLU7, RACGAP1, CTCF, RPL3, DYNC1I2, SEH1L, PMPCB, CENPK, DARS1, PRPF38A, GINS1, FARSB,
POLR1A, SPC25, CHERP, TCP1, RPLP2, NAA50, PHB2, CDK7, PSMD1, INTS3, CNOT3, NDC80, ROMO1, PPP1R15B, MAK16, BIRC5, RPS16, RPS3, SOD2, HINFP, UBE2M, SART3, SAP18, PSMD4, MED8,
NAPA, RUVBL2, PSMC3, ARIH1, TRIAP1, CLNS1A, SF3B2, DTL, DDX49, SNAPC3, ZNHIT2, TIMELESS, AFG3L2, DHDDS, SRBD1, OSGEP, DYNC1H1, UTP4, POLR2K, PSMC1, GRB2, EIF3I, SEC61A1, TGS1, NUDT21,
VPS41, SDHD, ZBTB11, TAF1C, POLE2, CRNKL1, ATP6V0B, RPS28, CENPN, ACTR1A, PCBP2, FBL, AARS1, RPL10A, ACTL6A, NCBP2, IK, MRPL15, LSM7, SUPT5H, EIF5, NUS1, USPL1, ZMAT2, NXF1,
DDX56, DDX41, COPS6, TTC27, TSPYL5, NCAPD2, RPL17, PPP2CA, DCTN5, CACTIN, MCM6, ISCU, RAE1, COPE, CDC7, AURKB, VIRMA, TUT1, PRPF38B, EFTUD2, PDRG1, NUTF2, RPL31, SPOUT1, SSU72,
YKT6, RPS24, DDX47, RPAP1, RPL24, SRP54, MDN1, ARMC7, SMG6, UPF1, TRMT112, PPP2R1A, BUB1B, PAM16, DAD1, QARS1, NIP7, RPL19, JAZF1, MRPS23, POLR1C, PSMD2, COPZ1, RBM8A, CDC37,
RPL7, RPS9, MIS18A, CHMP2A, FOXD4, NEDD8, XRCC6, MRPL57, WDR75, THOC1, PAF1, NIFK, EIF3A, WNK1, RFC2, MRPL53, RPS19, HDAC3, RPL14, RAD51D, BUD23, MAT2A, UBR4, RPL32, PCBP1,
SNIP1, MRPL49, DDX42, PRPF40A, UBTF, KANSL3, RAD21, SMG1, HAUS5, TONSL, NARS1, SMC4, INCENP, MED17, NCBP1, NCAPD3, NACA, SRSF11, GPN1, ISCA2, PSMB2, HNRNPU, CDAN1, MTPAP, KIF23,
DCTN6, EIF4A1, EIF2B2, ANAPC1, POLR1F, LRPPRC, PSMA4, FAM25G, ATP5ME, MRPS5, SART1, KIN, CPSF1, PRELID3B, USP36, INTS4, RPL18A, PSMD11, MTREX, RPL8, ERH, INTS1, DDX10, ARGLU1, PPWD1,
TAMM41, IARS2, SOD1, RAB6A, COPS5, TSR1, PAXBP1, MED22, SNF8, NUP85, ATP6V1G1, SF3A3, RPL13, TINF2, TANGO6, SNRPB2, UTP15, RPS17, RPS8, CCT2, CDT1, RPS27A, UFD1, POLD1, ZPR1,
BORA, H3C15, BANP, LETM1, MRPL12, PRMT1, ECD, RPA2, CPSF4, WDR5, GPN2, ARL2, SNRPD3, TARS2, VPS28, XRCC3, PPP1R8, H2BC11, RPA3, PELP1, PPARGC1B, SNRNP27, HARS1, NUP205, SNRNP70,
MCM3, UBE2H, ELL, BANF1, YARS1, ELAC2, ECT2, MRPL10, SACM1L, RPS3A, NPAT, TUBGCP3, EIF3D, DHX37, RAD51, PSMC6, EP400, ALDH18A1, NCAPG2, TRAPPC3, ISY1, CKAP5, ATP6V1A, TAF6, CENPW,
KRI1, SUPV3L1, NRDE2, CHCHD4, SAE1, CCDC174, NUP43, KCMF1, RNMT, RPS12, GPN3, MCM3AP, ORC6, PSMD13, NOP2, POLR2G, RRP12, TNPO3, PDCD11, URB1, PMF1, VMP1, CTDP1, UBC, DHX33,
WARS1, STX5, SF3B6, CARS1, IFITM3, SEC13, PSMG4, RPS14, COX7C, RSL24D1, SNRPC, EIF3B, SPDL1, IARS1, MED4, RPL15, RPSA, SSRP1, ANAPC15, PDCD2, RPS2, WDR26, RARS2, CLP1, MRPL21,
LYRM4, SMARCE1, PSMD12, NVL, NOP58, EIF2B4, INTS5, TOMM40, HNRNPM, EXOSC8, NOL10, MIB1, HAUS6, CFAP298, EIF3H, PRPF3, ZNF207, HAMP, IMP4, PNPT1, AURKA, KRAS, NRBP1, RBM48, RPS15A,
SMN2, GMPS, NMD3, AHCTF1, DNM1L, ATP5F1C, DDX6, DDX24, PABPN1, RGPD6, AIRIM, MAD2L2, IMP3, POLA2, UBAP1, HSPD1, CAPZB, SMNDC1, DDX11, PSMG3, BRD4, CDK9, POLR2H, MARS1, RABGGTA,
EIF3M, WDR18, GOSR2, LSM8, SNRNP35, CSE1L, SYMPK, CHCHD1, MRPS11, MED6, NDUFB6, UBA2, NRF1, TOP3A, NDUFS5, LIPT1, MRPS21, UQCRH, STXBP3, POTEG, ANKRD20A2P, WDR55, SNAPC4, ZMAT5, MRPL4,
CTNNBL1, PPP1R10, DDX55, LCE1C, MED9, NDUFA8, VPS18, UTP3, DMAP1, RPP21, U2SURP, SLC7A6OS, TTC1, NDUFB4, RPS18, WDR74, SNRNP25, GTF2A2, RPL23A, DNAJC8, CYC1, SUPT16H, RPS25, BYSL, RPTOR,
UTP20, FMC1-LUC7L2, GTPBP4, PSMB1, CRKL, RBMXL1, MRPL39, RRN3, MED26, MRPL41, PI4KA, TICRR, POLR3K, RANBP2, GFM1, EIF3F, ZNF559, ATP2A2, NSMCE3, STX4, TERF2, H2BC4, TIMM44, ESS2, RPL36,
TPR, GARS1, DDX54, PIK3C3, MRPL27, TRAPPC4, KMT2D, CHD4, RPL6, RBM19, NUP133, CHMP5, NUF2, RBM33, GTF2A1, TBCC, MED10, PRPF4, COX6C, TUBB8, MRPL18, SAMD4B, STX18, EIF1AD, PDAP1,
NUP93, THOC5, MED1, TMED7, TIMM13, FBXO5, ABCE1, MRPL14, NAA15, STARD7, URI1, EARS2, NCKAP1, RBM17, HIRA, NOB1, NUP88, PLRG1, ATP6V1F, TOMM22, HNRNPL, EIF4E, RPL5, SMC3, AQR,
CRCP, LTO1, MRPL35, CPSF2, LIAS, TIMM23, NDUFS1, TADA3, CDC26, SRSF1, SDHC, POLR3H, MRPL43, GNL3, METTL16, TYMS, RPL27A, PWP2, SMARCB1, GJA3, UFM1, TTK, RPN1, POLR3B, EEF2KMT,
BMS1, MRPS16, PET117, NDUFAB1, DCTN3, ST20, ESR1, MRPL16, TERF1, MRPL13, GINS4, RPS15, FERMT2, NOC3L, C19orf53, ATP5F1B, TOPBP1, CCDC51, POLR2F, SDHA, NDUFA11, ZC3H8, MRPL38, MRPL55, BRCA2,
KRABD5, LARS2, ALG2, NCAPH, OGDH, XRN2, DPAGT1, DHPS, PRRC2A, KAT8, BCAR1, MLST8, SPCS2, MRPS31, RANGAP1, RIOK2, MRPL34, RRS1, GTF2E1, PPP6C, RPS5, MRPS24, NDUFS8, VPS33A, EXOSC6,
RBM42, EBNA1BP2, SRRM1, NUP160, EEF1A1, CPSF3, WDR24, SGO1, EMC3, ICE1, HGS, TICAM2, NFYC, POLR3F, HMGCR, MPHOSPH10, YBX1, RMP64, PTCD3, MRPL32, PSME1, COX5B, PHAX, UPF2, RCC1,
BUB1, SGF29, MYO1H, SRP14, HEATR1, LAMTOR3, LAMTOR4, TAF7, INTS7, TUBA1C, ACTR8, CEP192, TRAPPC1, ELP5, NOP14, CDC25B, GLRX5, GALP, DDX18, GUK1, PSMC2, NPLOC4, STRAP, CPSF6, NOL6,
CIAO2B, EXOSC2, EIF2B5, TRAIP, NUP62, RNPS1, NOC4L, RFT1, FGFR2, TNNT2, CYCS, SYF2, MRPS22, MFAP1, POLR1E, AGAP6, TFIP11, USP8, MRPS6, SETD1A, PABPC1, EXOSC10, GLE1, DDX59, GPS1,
TAF5, NOP16, NDE1, DDX23, ATP5F1E, H2BC14, SMG5, OR1J1, ATP5F1D, WDR70, PLA2G10, LRRC37A3, TRAPPC11, NSA2, UQCRFS1, COG3, TSC22D2, HECTD1, WDR3, AARS2, FGF10, CHORDC1, COPS3, ACTR2, NUDCD3,
NARS2, CCDC86, EIF1, CUL1, DLG5, DHFR, RAD51C, DPH3, NDUFB3, RPS23, PFDN6, PSMD8, MRPL1, TLN1, VPS51, RPLP1, RICTOR, HAUS3, MKNK1, GINS3, POLRMT, ZNF254, PAK1IP1, POP5, H2BC6,
GTF2F2, LSM3, TMED8, GNL2, TXN, NUMA1, USF2, CEP131, NUCB1, LAMTOR1, RSL1D1, HMGN2, PPIL2, HAUS8, ATR, YTHDC1, MAEA, RBBP8, PRORP, NUP98, UBE2I, CCNH, EIF4B, TKT, SEC61G,
FARS2, MEPCE, COX17, POLD2, BRIX1, GMPPB, RFC5, RABGGTB, TOP1, IPO11, NFYB, SLC39A10, NMT1, SARNP, OR7D4, UTP18, ZNF217, CCT8, FCF1, RPL38, WDR77, EMC7, HYOU1, TFRC, SHQ1,
SENP6, EIF2S2, PSMB7, DHX16, TTI1, NDUFA2, TTI2, PRC1, CCT5, PGS1, EIF2B1, MRPS9, POGZ, COPS8, RPL37A, HARS2, ZNF492, EIF4G1, RPL41, ANAPC5, DHX36, UBE2L3, FAM86B1, AKIRIN2, RNF168,
WDR12, COX10, CDC42, ATP5MF, POLR1B, MRPL2, MRPS14, NOTCH2NLA, MAD2L1, TRAPPC5, PTPA, KAT5, VARS1, EXOSC4, NOP56, CIAO1, UBA52, FOXA1, MOG, CENPH, MRPS35, NOP53, SLC2A1, DSN1, AFG2A,
ANAPC13, ETFB, RNF14, RRP7A, MRPL45, EPC1, PYM1, WDHD1, INTS2, ASB4, CDCA5, CCT6A, DHX30, NDUFS2, ZNF317, USP10, UQCRC1, RBM28, TSFM, ALG14, FDX1, MZT1, NAT10, PPIA, NUDC,
FIP1L1, NDUFB8, MRPL36, MIS18BP1, KRR1, PXN, H2BC13, LAMTOR2, TMX2, EEF1B2, PGD, ABCF1, DDX27, TBP, SEM1, NOL9, HSD17B12, CLPB, THAP1, AFG2B, BOP1, EPN3, MRPS10, DDX20, UBA5,
GPX4, MED28, QRSL1, SPCS3, TRPV3, NDUFB9, TAF1B, ISG20L2, TUBA1B, TXNL4B, RBAK-RBAKDN, TFAM, NDUFAF3, NUP214, NLE1, SRPRA, MED18, KRTAP5-7, NDUFC2, NDUFB7, NOL8, ARGFX, IFITM2, SFSWAP, OR2A1,
RPL26, HS6ST1, PRMT5, UBE2N, OR5K2, ELP3, SRRT, ESF1, RPIA, MRPL54, RPP40, UQCRC2, MRPL51, PPAN, PTK2, TFAP2A, NUP155, SRP72, MAU2, CIAPIN1, TBCB, IPO9, DERL2, OR4F4, FAM32A,
LSM4, OR2T3, TMEM258, STRN, MRGBP, ELP6, RIC1, ZNG1B, NCAPH2, MRTO4, RMI1, ABCG1, ILF3, SPDEF, NDUFA9, 729574, CDC40, NBEAL1, H3C13, PDCL, PCID2, GOLGA6A, NDUFB10, IFT70A, SURF6,
RPUSD4, TPT1, GTF2E2, BIRC6, MTRF1L, SRP68, NBPF3, AQP7, TUBGCP5, RBBP6, BRF1, TSG101, PLEKHG3, NSMCE1, MON2, MRPS18C, CWC27, DIDO1, AATF, KLC2, CSTF1, MNAT1, GRSF1, H3-3A, UMPS,
OR7A10, OR11H1, MRPL28, PPTC7, PIK3CB, MED21, VPS35, RBBP4, NKAPD1, ALG1L1P, POLR1H, NOM1, GGTLC2, TWNK, PPP1R2, CDK13, GGPS1, TAF1D, NDUFA6, RNF20, SLC39A7, EPRS1, SOCS3, GYS1, NSRP1,
REV3L, SCFD1, RPS7, SYT1, LSG1, RMND5A, GAPDH, MRPL24, PPIH, RRAGC, CWC25, ZNG1C, CSNK2B, NAMPT, MRPL50, EWSR1, DDX51, SKA3, TARDBP, AAMP, SRFBP1, CENPE, HYPK, BRK1, PES1,
SYS1, CHMP1A, TMED2, MRPL17, RAD9A, GTF2H1, ZNF442, CSTF3, RTF2, ELAVL1, TIMM10, CLUH, HSPE1-MOB4, BCL2L1, TMA16, NOL11, RPP30, KRT18, ZFP69B, SLC25A26, ZNHIT3, VARS2, PNN, IPO13, CEBPZ,
CENPT, MRPL3, COPS4, PPAT, SNRNP40, DENR, RCL1, LINC03124, RPL17-C18orf32, ZNF407, MRPS28, PWP1, RPAP3, PC, ATF4, CWF19L2, RREB1, RPL36AL, CRAMP1, NUP153, UBE2D3, TMEM184A, TBX3, EXOC7, TPP2,
MRPS7, INTS8, LIN54, ATRIP, NDUFA10, ZNF676, CFD, ORC1, MED19, WDR7, PDPK1, MRPL19, SDC1, UQCRB, CNOT2, EIF5B, SLC7A5, EIF6, MXRA7, CYB5R4, NDUFC1, EMC1, GCN1, PRAMEF17, TRPM7,
OR2M3, ZNF692, UTP11, CMTR1, DDX39B, TFDP1, NUCLEOLIN, HLA-C, MAP3K7, AHCY, PSMB5, KRT10, SRSF10, RAB10, EIF4G2, TOMM20, THOC3, DLG1, LARS1, ZNF382, XRCC5, ING3, IDH3A, MRPL9, AMBRA1,
AASDHPPT, UQCC2, PPIL1, ZNF574, NELFA, DCTN2, RIOK1, OR1D2, MED29, MRPL48, NOL7, OLFML3, ATP6V1C1, IPO7, MYADM, FAF2, TALDO1, ABHD11, PPP1R12A, MOCS3, XRCC2, RND1, EXOSC3, RPAP2, SUGP1,
FARSA, YAE1, NUP107, NDUFAF7, ILF2, MIOS, DOHH, TUBB3, GSTT2B, TUBGCP4, POLR3E, DCTN1, RPP14, MIPEP, MVD, SLC39A5, H2AC12, PPY, FEM1A, CDK11A, NDUFAF8, EXOSC7, SP1, ZFP90, TFB2M,
EIF5A, SPATA31A6, PPIL4, ZER1, MTG2, ERCC2, SIN3A, PREB, ADRM1, ALX3, RPF1, CUL2, FEN1, ZC3H18, POLR3C, POLR3D, ARRB1, RBBP5, CAD, KRTAP4-2, NOLC1, NELFB, DDX46, ZNF468, CENPC,
MRPS18B, CHMP7, HAUS4, SYNCRIP, SPDYE2, ATP5PB, SRP9, TEX10, TSEN2, RINT1, OR2T4, DNAJC11, FOXM1, CINP, RAD17, MICOS10, COXFA4, VMA22, LTV1, NUDT4, NDOR1, PALB2, BRCA1, METTL17, ATP6V1E1,
TBCA, PPP4R2, WSCD2, RPN2, ATXN7L3, MVK, GTF2F1, GTF3C2, CMPK1, MST1, RRP15, PPP4C, MINDY2, TCOF1, PPP1CB, PPM1E, CCNB1, AGAP5, MIMS1, MED7, NOP10, CCDC59, DCTN4, MRPL23, CSDE1,
MEAF6, KCNC3, ELP1, H2AC8, PFN1, GFPT1, ADSL, GNB1L, NOP9, MRPL46, TREML2, SNRNP48, TAF6L, EFL1, RPE, SEC61B, ZNF763, MED20, CR1L, ACTR10, MRPS27, RPUSD3, FDPS, CAP1, RAC1,
AIDA, PARS2, PDS5A, TAF8, MRPL20, VPS37A, PSMC4, BUD13, GRHL2, NPEPPS, ACIN1, ZNF335, EP300, LSM6, ATP6V1B2, KLHDC8A, GTF2H4, PCSK9, TMEM170B, BCLAF1, COA5, EXOC8, SMG7, VPS13D, SNUPN,
OPA1, RAB11A, CRLS1, CS, ZW10, PPA1, TUBG1, FNTB, DDOST, RFC1, NDUFB2, MRPS12, TEFM, SLC25A3, EXOC3, CHGA, KTI12, CBX1, DNM2, OR2T5, COA7, STAT5A, LSP1, ANKRD18A, POP1,
LSM12, SMC6, RAD52, SRCAP, ZBTB17, ZNF14, ZZZ3, KANSL2, RBM47, SMC5, OGFOD1, ZCCHC9, COA3, DCLRE1B, UBE4B, GATA3, EED, PLEKHN1, NAA20, ELOC, TBCD, RBSN, URB2, HCRTR1, GEMIN4,
ITGB7, GFER, ANKHD1-EIF4EBP3, PRAMEF6, EXT1, NSMCE2, NELFE, MRPS34, TNNT1, NDUFV2, TELO2, AURKAIP1, PCDH1, C1QBP, OR8D1, GEMIN6, FGFR4, ANGEL1, DLST, BARD1, SETDB1, AKT2, SLC7A8, BCAS2, NUP54,
H2AC20, LRRC37B, RBM14, COX4I1, GSDMA, ZNHIT6, TIPIN, OTOP1, ACACA, COX11, HNRNPUL2, OR4K1, MFN2, DBF4, CTPS1, MTERF3, ASF1B, RUMY2, PRDM10, NCLN, MYBBP1A, FPGS, OR10C1, CCNK, RTF1,
RNF8, CHTOP, ZNF236, RHEB, TRIP12, FASTKD5, FBLIM1, TSEN54, CRACD, PRKRA, SSBP3, KLHL11, SUGT1, RPS27, ADSS2, MMACHC, RPRD1B, ICE2, GRWD1, ZNF253, WDR46, INS, EXOSC9, ALYREF, SRPRB,
CDC73, MRPL37, H2AC13, UBA3, INTS12, STIMATE-MUSTN1, OR8K1, RAB7A, DDX19B, MTRNR2L8, DAP3, WASF2, OGFR, DR1, NUP58, DHODH, HAPLN2, RPL34, COX15, FPGT-TNNI3K, H2AX, CHLSN, DPH1, EMC4, POLG2,
CCNL1, OIP5, MRPS2, PDE4DIP, OR2A25, UBQLN4, ABI1, SETD5, NUBP1, SLC25A10, KRT8, MRPL30, MRPL44, EDC4, OR6F1, TBL3, PABPN1L, EEF1G, NFKBIE, SRP19, CYFIP1, BAZ1B, OR5L2, MRPS26, EXOSC5,
NHP2, RFFL, LIMS1, BDP1, IGSF5, TMEM130, POT1, MEX3A, KDM2A, C19orf25, ATP5PF, SUMO2, ARID3A, YY1, DDX19A, UTP23, DNAJA3, ALKBH1, RRP9, ELOA3BP, ATMIN, COL11A2, KANSL1, BCAR3, VMA12,
FNTA, PCED1B, IPPK, TAF4, HAPSTR1, GADD45GIP1, ESRRA, SRSF6, WWTR1, PRPF39, AAAS, PTCD1, COQ4, USP39, PGPEP1, ERICH6B, GPAT2, VPS39, NCOR2, ZDHHC22, GBE1, RABIF, SLC16A5, RFK, KRT7,
LURAP1L, RRAGD, GAR1, UTP6, NDUFS7, PISD, POU5F1B, SYVN1, VPS36, LENG8, NDUFS3, ZNF816-ZNF321P, OR7A17, SLC9B1, VPS54, COA6, TM7SF2, TROAP
